# RARA (DataSet_01_51)

Organism: Homo sapiens
Source: KnockTF
Method: differential expression after knockdown or knockout of a transcription factor or cofactor; direction is not given

Most changed genes, in the source's order (500):
KLRC4 KLRC3 NPBWR2 PLA2G2F IRX1 MGC2889 TXK MMP12 RIT2 DUOX2 GPX1 ADCY8 TCP11 HOXA2 SNX31 RNF217-AS1 LIPG BRDT GLYATL1 PDC KL GDF10 INS MYBPH NPVF
SGIP1 WNT1 LIPI CD300LF PDCL2 SORCS3 USH2A ALPK2 TBX22 UGT2B4 OSR1 ANKRD2 IYD LRRC31 ADGRL4 LOC400958 C2orf80 GNAT3 ARSJ TYRO3P HEPACAM2 SLC22A2 CHRM5 CCNA1 ZFP57
CXorf58 PPP1R14A LEFTY1 RPE65 SLC17A8 KCNAB3 CDK5R2 PSTPIP1 KCNU1 DIRAS3 KHDC1L GPR174 KLF1 MYH1 NMBR SLC10A4 ENKUR CNGA4 LOC285419 HYDIN FOXJ1 KRTAP4-12 GALP SHISA3 MRAP2
WT1-AS SMIM43 IRGM IL25 SCN4A MIA2 IL2 CIROZ ASB5 GPR25 PBOV1 PSG3 PDZRN4 HORMAD1 ID2B LRIT1 OR2W1 SAXO1 MAL DMP1 FSIP1 LIN28B COL23A1 LYPD5 MS4A5
DBIL5P TTC16 MS4A14 HESX1 PRSS21 CCL23 PRG4 KRTAP17-1 ALX1 KRTDAP BLID SLC39A12 CFAP47 BTLA IL4 CYP4F22 KCNA7 INSYN1 SLC17A3 BRSK1 ALKAL2 NUDT9P1 TRHDE CRIP3 C1QTNF2
WIF1 ZCWPW2 MYF6 SCN3B TEX101 ENPP7 GABRA3 FCGR2B MSI1 AGXT2 IGSF6 OLFML2B FGFBP1 SLC16A8 LEP SLC17A6 ZFP37 NPW TAS2R40 KCNA4 CRB2 MSC LY6G6E MMP10 FAM169BP
GADL1 IL17F FXYD7 LOC100131347 RPS8 CDC42EP1 POPDC3 ALX3 ELN ATOH1 CD34 SNAPC2 POU6F2 TRAT1 LGSN LRRC4B CREB5 SLC22A11 KCNA3 PDE6H SDHAF3 DEFB122 S100A5 NEBL VAV1
DDX4 GARIN6 SI CLVS1 STOML3 PON3 OR8G1 CRYBA1 GPR52 PROK2 WWC2 MC3R PRPS1L1 CCDC190 FAM43B PAK6-AS1 PPBP LOC1720 RFPL1 ZNF80 ACOT6 RASGRP3 HGC6.3 DENND10 RFX6
CD1C ZACN CFH SLC14A1 ITPKA ESM1 KRT35 PNLIPRP3 CRYBB1 SIAH3 ITGA4 CA7 MAPK8IP1 NHERF2 MPP4 RIPPLY1 MINAR1 TBX15 GRK1 HCG27 KIAA0319 F2 NKX2-2 OR10H1 ZNF536
CFHR5 CLEC4G CCDC70 ZSCAN4 CD69 CYP4F8 RGL4 PLEKHG7 KRT71 FBXL9P LIN28A C3P1 TTLL6 TEX12 FNDC11 PRTN3 SLC7A7 GJB5 CYP4F2 HLA-DQA1 EFNB1 LRRC32 KRTAP3-2 NLRC3 NOX3
PRSS27 SOHLH1 ZNF415 PLPP7 TSSK4 SALL1 AMBN ABCC11 FAP NR0B2 SPATA3 ADAMTS2 FAM187B MED24 RFPL2 CXCL9 CCT8L2 CCK H2BC1 SERPINB10 ABCC6P1 DPH3P1 CHRM2 ADAMTS16 TIPE2
HOXD12 DEFB132 MAB21L2 STK32A TAAR8 ZNF835 LRRN2 CFAP97D1 LOC100131496 FABP7 UBASH3A LOC400548 DYNLT5 HSD17B3 RTBDN NOS3 LINC01553 UGT2B17 SCARA5 GZMB FMO1 NLRP14 ADCYAP1 ITIH3 MT4
KCNQ1DN TSPYL6 IL9 NDST4 PCGEM1 HBD FOXB1 ARL9 AZGP1P1 KRT85 OR2C3 SLC19A4P VENTXP1 KCNH8 LHCGR S100A1 POU5F2 PSAPL1 CSF2RB OR5P3 LOC100268168 ARHGEF15 TBC1D10C TRPM5 TNNT2
SEMG1 CSN3 IL21 SYN1 PLA2G4A LOC100130950 HOXD11 LOC283194 DYRK3 IPO11 NRSN1 C1QTNF4 TIMP4 ANP32D FBXL22 SHISA7 CELA2B SPATA19 LYZL1 GALNTL6 CNTF KCNJ1 OGDHL AFMID FSHR
NANOS2 KLRF1 BCAR4 IL13RA2 FES C7orf57 STAC SPI1 SOX8 TPRXL LOC440704 MYH15 HBBP1 ZNF470 BTN3A2 IL26 ARSI NPFFR1 FGF17 HS3ST4 MAG KCNS1 CLDN5 SNCAIP FGL1
PRSS12 GPHB5 EDDM3B IGSF11 CIMIP6 B3GAT1 COX7A1 LOC100130691 ZGLP1 SCG3 CCL24 PLCXD3 C3orf36 PYY2 WDR86 CXCR2 TCP10L3 SLFN13 SLC8A2 DEFB129 SPINK13 FOXN1 B4GALNT2 IZUMO2 DMRTB1
GYPE EPHX3 KRT72 GPR132 PRKACG SFRP5 RGS7 DIRAS1 RP1L1 KLRB1 TRIM55 TMEM176A SH2D2A KCNA10 DNAAF8 MBL2 LOC647323 TEX56P GPR78 TIGD3 ANO3 ATP4A WNT16 CYP11A1 FGF19
PRDM13 DCAF4L2 SEC31B PPY PLS3 DGCR5 IRF4 SLC25A31 SH3RF3 CDH7 TCL1B ENPP6 GIPC2 TCF15 ROBO2 ERCC6L MOGAT3 GLRA1 GAS2 ACR LMO1 C1orf87 UMOD HPGDS LILRB2
ASTN1 TUBA4B DIRC1 PDE6A CES1P1 CAMK4 IL23R CD300LD-AS1 UGT2A3 COL11A1 PRM3 NTSR1 NPC1L1 APOB KRT23 RNASE7 MMRN1 GHRH FN3K TPH2 ZBBX CDRT15L2 KRT27 ASPDH CFP
TNFRSF17 RARRES1 CFAP276 SIRPD SERPINA12 C8orf34 ITGB7 STUM KCNF1 PNLIP CEACAM8 CR2 DNAJC5G CCL1 CLCA4 SLC6A20 COLEC11 KCNG4 MLXIPL SNORA71B ESS2 OR1F1 GOLGA7B CAV3 SBNO2
